# Dicer1 Deficiency - Heterozygous deletion mouse GSE35844 sample 1227

Organism: Mus musculus
Source: Enrichr library Gene Perturbations from GEO
Set type: genes differentially expressed after knockdown, knockout, mutation or overexpression of the named gene
Resource: http://www.ncbi.nlm.nih.gov/geo/

Up-regulated or higher (293):
Ndufs7, Lyz1, Ftl1, Sem1, Ppa1, Cyba, Hpf1, Adam10, Hacd1, Prr13, Tma7, C1qbp, Fcgr3, Myb, Rpl15, H2ac23, Ccr2, Supt16, Ubl3, Tspo, Rpl24, Hnrnpa2b1, Serpinb1a, Ptp4a2, Snrpf,
Gm3150, Carnmt1, Lamtor1, Gm2710, Tmem87a, Pdcd4, Naxe, Ifitm1, Rab5if, Slc25a3, Ptges3, Adat2, Rsl1d1, Rheb, Rexo2, Coro1a, Hspd1, Rpl18a, Rtn3, Ptma, St8sia4, Cstf2t, Pcbp1, Rpl18, Slc39a1,
Gm10709, Sfr1, Ppwd1, Hadhb, Btg1, Arpc1b, Ccnh, Nutf2, Limd2, Hsp90b1, Paip1, Zscan26, BC005537, Cldn25, Hsp90aa1, Gm13430, Rpl28, Ppip5k2, Rps28, Mir17hg, Hyou1, Pdia3, Ifi202b, Psmc4, Anxa3,
E2f8, Lgals3, Rpl7, Rps29, Rpia, Anxa1, Rplp2, Smpdl3a, Gm4076, Mdh2, Gapdh, Ubb-ps, Rpl22l1, Rpl14-ps1, G3bp1, Clec4a2, Fam120a, Tmem267, Ifi205, Rps6ka1, Akr1a1, Cep15, Insig1, Creg1, Gdpd3,
Rps4x, Ift27, Ddx3y, Atf1, Ndufv3, Pfdn6, Rps18-ps6, Ranbp1, Shisa5, Hnrnph2, Spcs2, Eif3f, Scd2, Idh1, Gm11847, Mtm1, Lamp1, Eef1g, Zfp217, Ywhaz, Sod1, Pgam1, Trim30a, Hmgb1, Wtap,
Etfb, Rps19, Degs1, Uqcrb, Srsf2, Tex2, Odc1, Lgals1, Fen1, Rps6-ps2, Ero1a, Ly6c1, Chdh, Gpx1, Cep55, Vti1b, Tagln2, Rpl13, Canx, Ppp4c, Hbb-b1, Gm12191, Rpl17-ps10, Actg1, Mrfap1,
Gm5805, Slc25a4, Pik3cd, Ruvbl1, Clec7a, Irf8, Amd1, Mrps2, Efhd2, Hacd2, Lpar6, Crls1, Emp3, Snx3, Pcnp, Cdt1, Ndufa13, Actb, Fli1, Vdac2, Ear12, Rplp1, LOC100048552, Alkbh5, Atp6v0c,
Tmem165, Rpl27a, Atp10d, Hba-a2, Gm13363, Eif3g, Mknk2, GM3601, Tes3-ps, Atic, Rgs19, Rad21, Eif5a, Hmgn2-ps1, Mpeg1, GM20253, Rpl37a, Rps26, Spin1, Snrpb, Dstn, Hmgn1, Ly86, Set, Cnpy4,
Igf2bp3, Rpl31-ps12, Anp32b, Rps3a1, Creld2, Fam98b, Cept1, Sec61b, Rps11, Agps, Gm6756, Rps6-ps4, Cnbp, Rdx, Mndal, Cfl1, Cox6b1, Sephs2, Oaz1, Hax1, Tyrobp, Gng5, Selenoh, Stt3b, Prtn3,
Tipin, Rpl14, Gm12508, Acat1, Fh1, Rpl8, Nop56, Ppia, Gvin1, St13, Wipf1, Ldha, Cct7, Timm23, Rpl36al, Rpl34, Hspa5, Atp5pf, Myl12a, Rps6, Clta, B2m, C1galt1c1, Tram1, Lst1,
Rps9, Dars1, Ywhab, Calm1, Fus, Eef1a1, Fdx1, Pgd, Suclg1, Oaz1-ps, Ubc, Asah1, Vim, Ifi211, Serpine2, Mpo, Rgcc, Oat, Enoph1, Ctsc, Ube2e1, Gm10335, Ftl2-ps, Cbx3, Cyc1,
Klhl9, U2af1, Uba52, Cnn2, Mrpl39, Stap1, Cldn15, Alas1, Ptger2, Dpysl2, Cct6a, Prpf19, Nucks1, Rpl26, Pttg1, Apex1, Rps2, Hspa8

Down-regulated or lower (307):
1110059E24Rik, Abracl, Acadm, Acsl5, Adgrg3, Aimp1, Akr1b1, Ankrd13a, Ap3s1, Armc10, Arpc3, Atf4, Atp5f1b, Atp5mc3, Atp5pd, Atp6ap2, Atp8b4, Bag1, Baz1a, BC035044, BC094435, Birc5, Btf3, Bud31, C1d,
Camp, Cat, Cbfb, Ccl9, Ccng2, Ccnl1, Cct2, Cct4, Cct5, Cd164, Cd1d1, Cd24a, Cd34, Cd48, Cd69, Cdc20, Cdca7l, Cdk6, Cetn3, Cggbp1, Chst13, Ciao2a, Cks2, Clk1, Cnih1,
Cox5a, Cox7a2l, Cpa3, Crip1, Cst7, Ctsg, Ctss, Cul1, D030056L22Rik, D5Ertd255e, Dapp1, Dcaf13, Ddost, Ddx1, Ddx39b, Ddx3x, Ddx5, Dhx15, Dnajb9, Dnajc10, Dnajc7, Dnajc9, Dock11, Dpy30, Dusp1,
Dusp6, E330020D12Rik, Ect2, Eef1b2, Eef1e1, Egr1, Eif1, Eif2s3x, Eif3i, Elane, Elovl5, Emb, Emc10, Erdr1x, Erh, Erlin1, Esco1, Exosc8, Exosc9, F13a1, F630007L15Rik, Fbp1, Fbxo5, Fcer1a, Fhip2b,
Fkbp9, Fos, Fth1, Gcnt1, Ghitm, Glipr1, Glod4, Glud1, Gm10268, Gm10401, Gm14419, Gm16374, GM19420, Gm3579, Gm5526, Gm5643, Gm6402, Gnl3, Gsk3a, Gsto1, Gtf2a2, Gtf3a, H1f2, H3f3b, H3f5,
Haus3, Heatr5a, Herpud1, Hexb, Hmgb3, Hnmt, Hnrnpa0, Hnrnpa1, Hnrnpdl, Hnrnpf, Hnrnph1, Hprt1, Hsp90ab1, Hspa1b, Idh3g, Ier3, Ifi209, Ifrd1, Igfbp4, Iqgap2, Jdp2, Jun, Jund, Kars1, Kdm1a,
Khdrbs1, Kpna2, Lamtor3, LOC100504949, LOC630855, Lsm5, Ltf, Macroh2a1, Malat1, MARC2, Mat2b, Mcl1, Mcpt8, Mettl6, Mki67, Morc3, Morf4l1-ps1, Mrgpra2a, Ms4a3, Msl3, Naca, Ncapg2, Ncf4, Ncoa4-ps, Ndufa10,
Ndufs2, Ndufv2, Nfkbia, Ngp, Nkg7, Nme1, Nme2, Nnt, Nop10, Nop58, Npm1, Nptn, Nsun2, Nudcd2, Nup107, Oser1, Ostm1, Oxct1, Paics, Paip2, Pbk, Pcna, Pdia6, Pebp1, Pgrmc1,
Phb2, Pisd-ps1, Pisd-ps3, Plin2, Polr2b, Ppib, Ppp4r1, Prdx1, Psma3, Psma6, Psma7, Psmc1, Psmc3, Psmd14, Psmd6, Ptpn12, Qdpr, Rab5a, Rad17, Ran, Rasa2, Rassf5, Rbbp7, Rbm3, Rbm7,
Rgs10, Rgs2, Rhob, Riok3, Rnf217, Rpl10a, Rpl11, Rpl13a, Rpl17, Rpl21, Rpl22, Rpl3, Rpl35a, Rpl36, Rpl38, Rpl39-ps1, Rpl41, Rpl5, Rps10, Rps12, Rps15a, Rps21, Rps24, Rps27a, Rps27l,
Rps7, Rtraf, S100a8, S100a9, Sap30, Sar1b, Sec61g, Selenop, Septin7, Sf3b1, Sh3bgrl, Slc25a5, Slc28a2, Slfnlnc, Slpi, Smc1a, Smim15, Snapc1, Snhg1, Snhg6, Snhg8, Snord47, Snrnp200, Snrpe, Snrpg,
Spn, Sptssa, Srp54a, Srsf6, Ssr3, Syce2, Taf9, Taf9-ps, Tbca, Tceal9, Tcl1b3, Tcp1, Tfb2m, Tfpi, Tmem176b, Tmsb4x, Tnfsf13, Tomm20, Tpr, Trem3, Tuba1a, Uba2, Ugdh, Vcp, Xist,
Xlr4b, Ybx3, Ythdc1, Zbtb18, Zfp36l2, Zfp932, Zzz3

Study: GSE35844
